BRD-K52924481
Homo sapiens, Harmonizome dataset LINCS L1000 CMAP Chemical Perturbation Consensus Signatures

Set type: small molecule perturbation
Association: gene-small molecule associations by differential expression of gene following small molecule perturbation
Measurement: gene expression by L1000 assay

Increased expression (197):
RSF1, SPG11, IL15, SKIC3, BCAT2, PDGFRB, VGLL3, ROR1, ASCC3, PCYOX1L, PLXNC1, KCNK15, VPS52, PFKM, FLT3LG, GLT8D1, RECK, PTPRG, RUNX1T1, CAVIN3, PTGER2, VPS13B, SMAD6, NBR1, FBLN1,
DPP4, FHOD3, ARAP1, BRDT, TMCO6, CDC42EP4, IL26, COL16A1, N4BP1, LGALS3BP, SH3BP4, FAM168A, MYO3A, PLEKHF1, DPYD, SMARCAL1, HOXC13, TSBP1, NPR2, IFT140, ITPR2, HCN2, P3H1, EXOSC1, MEA1,
PDZRN3, ZMYM3, SOX15, NECTIN3, DPEP3, TCEAL4, FLOT1, PRDM5, BABAM2, SOX12, IRF1, SLC16A5, IFITM2, DNAJC13, KCNB2, GUCY1A2, NID1, SERPING1, CTSF, NSD1, SGCG, AFDN-DT, LMO7, LIN28A, GNAT1,
ARHGAP28, RABAC1, SMARCC2, RPS6KC1, NBL1, GBP2, SLC12A8, WIZ, CTDSP1, BBS1, APOBEC3A, DDX4, TM9SF4, KLK3, PSG3, TECPR2, PRMT2IP, SSBP2, KLK2, HTRA2, HMGCL, WNT2B, CLDN16, TMPRSS15, HDAC9,
MICU1, MAPK7, TAX1BP3, GABRR1, COL7A1, RSAD1, GDF11, CST1, DYNC2H1, LAMA4, ZNF415, SLC12A6, ERAP1, PEX14, SOX13, SEMA3D, ITPR3, EDIL3, ZBTB22, CDKN2A, ADAM3A, LILRA1, SPATA20, MBOAT2, PPP2R2B,
PSMB9, HEG1, CEP162, PSORS1C1, SERPINB6, ADGRG1, CHD3, TTLL5, CLNS1A, UBXN1, SLAMF7, DPYSL3, IFI35, ELF2, THSD4, ZNF318, LMCD1, LRP4, PPL, STRN4, ZNF217, CREB3L1, NACA2, TRAPPC11, IQSEC1,
RPA1, PER3, HTR2C, TMEM109, CDC42BPB, PNOC, HTR1F, CTSL, EBI3, CD226, ZMIZ1, FOLR1, HLTF, PLPPR4, CPLANE1, ANKRD27, ADAR, KCNH6, S100A4, SOCS3, ZNF532, TNFSF12, DDX17, SMC3, GTF2IRD1,
IL12B, PPP4R1, PHF20, FSTL1, CDC14A, ZDHHC8BP, UPK3B, TRIOBP, PRKCA, DMAC2, NABP1, NCSTN, CCN5, SEMA3C, NCOR2, CYLC2, KNL1, FAM30A, TENM4, ZNF613, NELFE, ZNF334

Decreased expression (210):
MSRA, RPIA, MS4A3, ADGRA3, LGMN, RHPN1-AS1, GRIN2C, FCGRT, ADAT1, ELANE, DEFA4, CA8, ACSM5, SPRING1, HHEX, TRMT2B, DCP1A, RETREG1, FOLR2, AKIRIN1, MAPK10, GGA2, HAO2, NTSR1, SPP1,
TGFA, RETN, MIS12, TMEM183A, RGS6, MPO, GABRD, ATP2B3, CAMP, SUB1, KRT9, USPL1, ADRM1, LZTFL1, RNF185, MAGOH, ARPC5L, SLC17A5, DEF8, TPMT, ZNF75D, GORASP2, SLC27A2, SLC2A9, DHDDS,
TEX10, SLA, NPL, FPR3, CLN8, BMP8A, OLA1, KRTAP5-8, NUFIP1, HAT1, ZNF507, ADORA3, KIF5A, CCNP, LAIR1, BMX, BPI, TAGLN3, POLE3, RNF138, AHSA1, PTP4A1, CACNA1H, SLC17A7, MAX,
KCNA2, PTPRO, MC5R, STMN4, FGF1, ASNSD1, LINC01587, HOXA5, PROZ, PHYHIP, NT5DC3, DPP6, CFAP20, COQ10B, APOC2, CEACAM8, PRG2, KCTD20, TESC, GAL, ICOSLG, TIMM17A, CALU, CACYBP, CNR2,
PGLYRP1, ADRB3, SCAND2P, RPP14, YRDC, SLC5A2, SNORA21, TM6SF1, GPHN, NMB, GPR52, CADPS2, EMC8, ODC1, SEPTIN4, KDM7A, SLC25A38, CCNJ, HCCS, GPR12, SLC12A3, PADI2, XPNPEP3, CRYAA, ETV1,
GPRC5D, HPCAL1, NIPAL2, TRAF6, ZER1, A2M, SHTN1, BEST2, GLE1, RNASE1, GINS4, DDX18, RNASE3, CCDC15, RMC1, INPP5J, CD83, IFNA17, ZC3H15, PTPRB, SAA4, CITED1, MIS18A, CCL14, PTRH2,
MS4A6A, NIP7, PSMD6, F3, DNAJA4, ZNF264, CCT8, REM1, DDAH1, PIP5K1A, SGK2, POLR2C, ATG12, CD9, PAXBP1, PSMA7, DYRK4, USP14, MCTP1, CD163, THAP1, HRK, SERPINB8, RNASEL, ATF6,
MT3, SYK, MGAT4A, CA4, PNP, GPD1, PDSS1, NRN1, CALB2, SGPP1, POLR1F, SLC2A11, SLC22A6, NGDN, GJA4, DHRS9, MREG, KPNA6, DGCR5, DUSP8, SPINT3, TXLNG, TPSG1, MAGT1, ITPR1,
ZNF286A, DPY19L1P1, STRN, PDE3B, E2F6, USP39, HSPH1, TFCP2L1, ITM2C, DGKG
